Organism: Homo sapiens
Source: Enrichr library LINCS L1000 Chem Pert
Set type: genes differentially expressed after treatment with a drug or compound
Resource: https://clue.io/

Up-regulated or higher (134):
LCN2, NNMT, CDKN1A, ERBB3, SNHG32, LETMD1, SAT1, MAGEA3, TSPAN1, IGBP1, DDIT4, MLPH, GDF15, ISG20, MVP, DDIT3, STK10, AMDHD2, SQSTM1, MX2, MSLN, PRSS8, CYP1A1, CYP1B1, CIB1,
VAT1, HBB, P2RX4, SLC2A3, INSIG1, SLC7A7, CEACAM6, TAF1D, RABAC1, SCD, NEU1, LYZ, SLC44A4, HMGCS1, DUSP22, STXBP1, IFI27, RRAGC, SCAMP1, L1CAM, ALDH1A1, TM4SF1, DCLK1, SPINK1, MAP1LC3B,
ATF4, CD55, CYFIP2, IDS, PROM1, ABCC3, BASP1, ANXA5, PHF1, NUPR1, MSMO1, H2AC25, SIDT2, IFI6, ALDOC, KDELR3, MAGEA12, ANKRD10, DNAJB2, GALE, CYB5R1, MTSS1, MUC5B, LDLR, MAGEA1,
TOM1L1, ACSL1, KLF5, IRS2, SULT1A1, DST, NEAT1, GAB2, TXNIP, ISG15, CTSA, WIPI1, SERPINA1, TSPAN31, CDKN1C, LGALS3, STX1A, AKR1C1, SGK1, CFB, OPTN, RHOQ, DUSP1, SELENOP, IFITM1,
IGF2BP3, TOX3, GABARAPL1, MAGEA6, HMOX1, WFDC2, RDH11, CCPG1, TSC22D3, GLRX, TPP1, GPX4, COL9A3, TFF3, SSR4, FTH1, CFD, SQLE, HLA-E, MAGED1, CTSL, RAP1GAP, RETREG1, SDCBP, WLS,
NQO1, TMC5, COPB1, HTATIP2, DUSP3, AKR1C2, BCAS1, MGLL, ATP9A

Down-regulated or lower (158):
ADISSP, ASF1B, ATAD2, AURKA, AURKB, BIRC5, BOP1, BRCA1, BUB1, C1QBP, CAV1, CCNA2, CCND2, CCNE2, CCNF, CD24, CDC20, CDC25A, CDC42, CDC6, CDCA3, CDCA4, CDK1, CDKN3, CENPU,
CEP55, CHEK1, CHEK2, CITED2, CKS1B, CNN3, COL4A6, CRYAB, CSE1L, CSRP2, CTNNAL1, DHFR, DLGAP5, DNAJC9, DSCC1, DTL, DUT, EFEMP1, ELAVL1, EREG, EZH2, FABP5, FANCG, FANCI, FEN1,
FOXM1, GINS1, GINS2, GJA1, GPD1L, GTSE1, H2AX, HAT1, HJURP, HMGB2, HOPX, HPRT1, ID1, ID4, IGL, KANK1, KIF11, KIF15, KIF18B, KIF20A, LIG1, LMNB1, LMNB2, LSM3, LSM6,
MAD2L1, MCM10, MCM2, MCM3, MCM4, MCM5, MCM6, MCM7, MELK, MKI67, MMP9, MSH2, MSH6, MYBL2, MYCBP, NCAPG, NCAPH, NEIL3, NEK2, NES, NME1, NUDT1, NUP107, NUP62, NUSAP1,
ODC1, OIP5, PAICS, PARP2, PBK, PCLAF, PCNA, PDSS1, PLK1, PLTP, POLD1, POSTN, PRC1, PRIM1, PSIP1, PTTG1, RAD21, RAD51AP1, RANBP1, RFC2, RFC3, RFC4, RFC5, RNASEH2A, RPA1,
RRM1, RRM2, SHCBP1, SKP2, SMAD1, SMARCD2, SMC2, SMC4, SPC25, SPDL1, STMN1, SUV39H1, TACC3, TACSTD2, THAP11, THBS1, TK1, TMEM109, TMEM158, TMPO, TOP2A, TPX2, TRIP13, TTK, TYMS,
UBE2C, UBE2S, UMPS, VRK1, WEE1, YWHAE, ZDHHC6, ZWINT

Set: LJP006 HT29 24H-JW-7-24-1-10
